Gene list: FADS1
Organism: Homo sapiens
Source: Harmonizome dataset CM4AI KOLF21J CRISPRi Gene Perturbation Atlas
Set type: gene perturbation
Association: gene-gene perturbation associations by differential expression of gene A following perturbation of gene B
Measurement: gene expression by RNA-seq
fatty acid desaturase 1. The protein encoded by this gene is a member of the fatty acid desaturase (FADS) gene family. Desaturase enzymes regulate unsaturation of fatty acids through the introduction of double bonds between defined carbons of the fatty acyl chain. FADS family members are considered fusion products composed of an N-terminal cytochrome b5-like domain and a C-terminal multiple membrane-spanning desaturase portion, both of which are characterized by conserved histidine motifs. This gene is clustered with family members FADS1 and FADS2 at 11q12-q13.1; this cluster is thought to have arisen evolutionarily from gene duplication based on its similar exon/intron organization. [provided by RefSeq, Jul 2008] (NCBI Entrez Gene Database, 3992)

Increased expression (213):
NHLRC1, CPED1, FPR2, FSIP2, GPR6, OR5P3, INHBB, TNFRSF13B, SLC6A7, MAP3K7CL, IL12RB1, OASL, PTPRQ, GOLGA7B, CATSPER1, CBLN3, FAM78A, DAO, DEFB1, CFAP99, TFPI, IFIT2, SDR9C7, KLRK1, ENPP6,
CEP295NL, LILRB3, LILRB5, LRG1, KCNMB1, MYOM2, TRIM74, THRSP, SLC15A5, MUC5B, TMEM100, PRICKLE4, FABP1, EPPIN, BTLA, DPEP2, UNC13C, VDR, GSTM5, SKOR1, BSX, PNMA6F, ATP5MGL, CFAP157, FYB1,
H3-5, VSIR, ARX, ST6GALNAC2, GPR35, SPATA31C2, CBY2, TMEM270, DNAAF6, LITAFD, REELD1, CIMIP3, H4C14, SMIM43, LHFPL7, CLEC20A, TUBB8B, MAJIN, UGT1A10, PAPOLB, PTH, CHEK2, C7orf57, UTS2, NR0B1,
TCF23, INSRR, DRC11L, SLAMF9, PLEK2, IL16, HNF1A, OR1C1, SAG, MIOX, FOXC2, DOK7, OR52E4, OR51M1, ZNF705A, C15orf62, NHLRC4, HHLA2, GBA3, NGB, PCDHGB2, CCL22, HAMP, ZNF541, RNASE11,
WFDC8, CMTM5, RORC, NYX, TEX38, GRAP2, PTCRA, CLCA1, FITM1, DAND5, LPAR5, TMIGD2, TDRD10, SPATA3, PCDHGA2, OTP, CNR2, LMX1A, CEND1, CCDC70, PDK4, FOXS1, CFP, FAIM2, PFN4,
MOS, LMOD2, LRRK2, C20orf144, PRPH, KCNV1, SYNGR4, DLX2, PNLIP, LST1, SPNS3, SPINT4, THEMIS, LRRC63, FAM216B, MRGPRX3, GALP, KRTAP13-4, ZC3H11B, MPL, TMEM184A, DGKG, CPLX4, DDX53, GAD1,
RTP3, S100A5, SPINK14, PADI6, LRRC61, SLX1B, GMNC, PPP1R3G, ANGPTL3, ARRDC5, GREM1, LDHC, LRRC38, NECAB2, GOLGA6L7, KDM6A, TRABD2B, ZBTB18, B4GALNT3, DPY19L3, AP5S1, ARHGEF7, DEGS2, CDK17, ZNF189,
KLHDC10, IQANK1, TBX20, PCSK1, NYAP1, NFS1, RNPEPL1, ADD3, NACC2, HEPH, KBTBD4, UPK1A, EXOC3L2, EPHX2, CNNM2, SLC30A6, CSMD1, CYB561A3, TYMP, ADORA2A, EIF3J, UBXN7, RNFT2, LIPG, ABAT,
CKLF, NFAT5, LRP5, ARHGAP12, TMEM125, CC2D2B, SLC16A6, ADAMTSL4, MLIP, P2RY14, GSTO1, DPP10, NDUFAB1

Decreased expression (93):
- MAPK8IP2 (mitogen-activated protein kinase 8 interacting protein 2)
- BNC1 (basonuclin zinc finger protein 1)
- PDF (peptide deformylase, mitochondrial)
- FADS1 (fatty acid desaturase 1)
- ACTR3C (actin related protein 3C)
- ANKRD7 (ankyrin repeat domain 7)
- PTPRB (protein tyrosine phosphatase receptor type B)
- NKPD1 (NTPase KAP family P-loop domain containing 1)
- ANO3 (anoctamin 3)
- TRIM71 (tripartite motif containing 71)
- ERN2 (endoplasmic reticulum to nucleus signaling 2)
- KDR (kinase insert domain receptor)
- PTGER4 (prostaglandin E receptor 4)
- TMEM236 (transmembrane protein 236)
- PNLDC1 (PARN like ribonuclease domain containing exonuclease 1)
- HAPLN1 (hyaluronan and proteoglycan link protein 1)
- PSORS1C2 (psoriasis susceptibility 1 candidate 2)
- EPX (eosinophil peroxidase)
- MAP1A (microtubule associated protein 1A)
- BTN3A3 (butyrophilin subfamily 3 member A3)
- TNS1-AS1 (TNS1 antisense RNA 1)
- SAMD5 (sterile alpha motif domain containing 5)
- MATCAP2 (microtubule associated tyrosine carboxypeptidase 2)
- P2RX3 (purinergic receptor P2X 3)
- UCN (urocortin)
- HES7 (hes family bHLH transcription factor 7)
- CD5 (CD5 molecule)
- CYBA (cytochrome b-245 alpha chain)
- FNDC1 (fibronectin type III domain containing 1)
- DGCR6 (DiGeorge syndrome critical region gene 6)
- ODAD1 (outer dynein arm docking complex subunit 1)
- ADAMTSL4-AS2 (ADAMTSL4 antisense RNA 2)
- ARG2 (arginase 2)
- UQCRHL (ubiquinol-cytochrome c reductase hinge protein like)
- PSME3 (proteasome activator subunit 3)
- ZNG1B (Zn regulated GTPase metalloprotein activator 1B)
- SOX6 (SRY-box transcription factor 6)
- HNF4G (hepatocyte nuclear factor 4 gamma)
- POLR2J (RNA polymerase II subunit J)
- HEATR4 (HEAT repeat containing 4)
- KCNH7 (potassium voltage-gated channel subfamily H member 7)
- C10orf88 (chromosome 10 open reading frame 88)
- FYTTD1 (forty-two-three domain containing 1)
- RBM15B (RNA binding motif protein 15B)
- BET1 (Bet1 golgi vesicular membrane trafficking protein)
- SLC45A4 (solute carrier family 45 member 4)
- SCARA5 (scavenger receptor class A member 5)
- PEBP4 (phosphatidylethanolamine binding protein 4)
- PIGN (phosphatidylinositol glycan anchor biosynthesis class N)
- AKR1B1 (aldo-keto reductase family 1 member B)
- PTRHD1 (peptidyl-tRNA hydrolase domain containing 1)
- PPP1R1C (protein phosphatase 1 regulatory inhibitor subunit 1C)
- SNAP47 (synaptosome associated protein 47)
- PALB2 (partner and localizer of BRCA2)
- RPLP0 (ribosomal protein lateral stalk subunit P0)
- UNC5D (unc-5 netrin receptor D)
- NINJ1 (ninjurin 1)
- AGL (amylo-alpha-1,6-glucosidase and 4-alpha-glucanotransferase)
- C6orf118 (chromosome 6 open reading frame 118)
- DLEU7 (deleted in lymphocytic leukemia 7)
- DDX60L (DExD/H-box 60 like)
- SET (SET nuclear proto-oncogene)
- MINDY3 (MINDY lysine 48 deubiquitinase 3)
- NBPF10 (NBPF member 10)
- TOX2 (TOX high mobility group box family member 2)
- SGTA (small glutamine rich tetratricopeptide repeat co-chaperone alpha)
- STXBP5 (syntaxin binding protein 5)
- DCAF12 (DDB1 and CUL4 associated factor 12)
- FAM229A (family with sequence similarity 229 member A)
- HYAL2 (hyaluronidase 2)
- ZNF215 (zinc finger protein 215)
- SUB1 (SUB1 regulator of transcription)
- METTL25 (methyltransferase like 25)
- TLE3 (TLE family member 3, transcriptional corepressor)
- RPS7 (ribosomal protein S7)
- RIMS4 (regulating synaptic membrane exocytosis 4)
- PAM (peptidylglycine alpha-amidating monooxygenase)
- UNC119 (unc-119 lipid binding chaperone)
- ARID5A (AT-rich interaction domain 5A)
- YWHAZ (tyrosine 3-monooxygenase/tryptophan 5-monooxygenase activation protein zeta)
- MSH2 (mutS homolog 2)
- CFAP126 (cilia and flagella associated protein 126)
- PLA2G10 (phospholipase A2 group X)
- CYP26A1 (cytochrome P450 family 26 subfamily A member 1)
- DRP2 (dystrophin related protein 2)
- BAZ1A (bromodomain adjacent to zinc finger domain 1A)
- CPSF7 (cleavage and polyadenylation specific factor 7)
- RPS10 (ribosomal protein S10)
- RHOH (ras homolog family member H)
- PAQR3 (progestin and adipoQ receptor family member 3)
- DNMT3B (DNA methyltransferase 3 beta)
- WASF3 (WASP family member 3)
- NSA2 (NSA2 ribosome biogenesis factor)
